TEX2
Homo sapiens, Enrichr library LINCS L1000 CRISPR KO Consensus Sigs

Set type: genes differentially expressed after knockdown, knockout, mutation or overexpression of the named gene
Resource: https://maayanlab.cloud/sigcom-lincs/#/Download

Up-regulated or higher (245):
AASDHPPT, ABCC4, ABHD10, ACAT2, ACVR1, ADAM9, ADD3, ADI1, AK4, AKAP11, AKR7A2, AKR7A3, ALCAM, ANPEP, AOC1, AP3S1, APOBEC3B, AREG, ARHGAP29, ARHGEF12, ARL3, ARMC1, ASRGL1, AURKB, BAD,
BCAM, BCAR3, BHLHE41, BICC1, BIK, CA2, CADM1, CAMK2N1, CAPZA2, CBX3, CCNE2, CDC20, CDKN2C, CDKN3, CENPU, CETN2, CFI, CHN2, CKB, CKLF, CLDN3, CLEC10A, CLEC7A, CLIC5, CLU,
COL18A1, COL5A2, COMMD8, COMP, CPSF1, CPVL, CRIP1, CRIP2, CRYL1, CTNND1, CUEDC1, CYBRD1, DAB2, DAP, DAPK1, DCK, DCPH1, DCXR, DDAH1, DDAH2, DEFB1, DHFR, DOK5, DPP4, ECI2,
EFNB2, EGLN3, EGR3, ENPP2, ENPP4, EPHB2, EPHX1, EVI2A, EVI5, F13A1, F2RL1, FAM3C, FCER1A, FCGR2A, FGFR3, FOLR1, FZD6, GAS2L1, GAS6, GIMAP4, GJA1, GLO1, GLUD1, GMPR, GNG10,
GPAA1, GPR37, GPX1, GRAMD1C, GRAMD2B, GSTO1, GUCY1A1, GUCY1B1, HCFC1R1, HOXB6, HOXB7, HSDL2, ID4, IDH2, IGFBP2, IL1R1, IMPA2, INHBB, ITGAV, JCHAIN, KCTD12, KLK5, KLK6, KLK7, KLK8,
KRT18, KRT8, LACTB2, LAPTM4B, LGR4, LPAR1, LRRC15, LRRC17, LYPLA1, MAD2L1, MAT2B, MDFIC, MDK, MPC2, MRPL15, MRPS16, MS4A4A, MS4A6A, MSLN, MUC16, MYOF, NAT1, NID2, NINJ2, NIPSNAP2,
NMU, NNMT, NPY, NR2F1, NRGN, NRP1, NT5E, PBK, PBLD, PCK1, PCM1, PDE9A, PDP1, PFKL, PKM, PLAAT3, PLAGL1, PLEKHF2, POLE2, PON2, PPP1CB, PRR5L, PSD3, PSMD10, PTK2,
PUF60, QKI, RAB20, RAB2A, RAB40B, RACGAP1, RBM47, RBP1, RCAN2, RFK, RMI1, RNASE1, RNASE6, RPA3, RPS4Y1, RPS6KA2, SAMSN1, SAP30, SC5D, SCML1, SCNN1A, SEC23A, SELENOP, SERPINI1, SGMS1,
SGPP1, SH3GLB2, SH3TC1, SHTN1, SIRT3, SKP1, SLC4A4, SMAD6, SMCO4, SNX11, SOX9, SPATS2L, SPINT2, SPON1, SSR3, SST, STK3, TAX1BP3, TBXAS1, TCEA1, TCEAL9, THY1, TIMM8B, TM9SF3, TMED7,
TMEM106B, TMEM106C, TMEM165, TMPRSS3, TMSB15A, TMT1A, TNFSF10, TNS3, TOX, TSC22D1, TST, TTC3, UCHL1, VBP1, VCAM1, VTCN1, VWA1, WLS, ZBTB18, ZNF395

Down-regulated or lower (244):
HEATR1 MAGEA6 DEFB4A SERPINB2 KRT15 USP36 TENT5A TRAF3IP2 ZC3HAV1 CDH3 KRT5 FGF13 HSD17B6 STC1 PLCB4 CCL5 REV3L SFRP1 RSRC2 EMP2 MMP3 MAGEA3 CTSG NUCLEOLIN G0S2
LMOD1 BAG3 KCNN2 SVIL SPG7 S100A11 P2RX5 ELANE KLK13 CYP1B1 MED1 IKBKE ISG20 JMJD6 DDIT3 LTF PNISR SLC6A15 GLOD4 IFI27 COCH HNRNPA1 SERPINB5 ACTG2 TMEM255A
PRAME SPRR3 OLFM1 CSTA RREB1 ACTA1 KRT13 HSPA1A CFD ABCC1 SPRR2B SSX1 CCNL1 S100A12 STK26 RHCG DNMT3A NOTCH2NLA RPL10 SERPINB7 KRT17 TP63 PRTN3 MAGEA12 DTNA
CNN1 CREBBP UGT2B28 RELN IL6 TNFAIP3 ROBO1 PKP1 CXCL5 MPO LONP2 LUC7L3 TNC SCAF4 RSRP1 CHRDL1 PDZK1IP1 CKAP4 DYNC1LI2 APOD AKR1C1 RUFY2 MED13 IRS2 FHL1
MPDZ IL1RN IL32 HNRNPH1 GRWD1 TIMM22 GOLGA8A AQP3 AKR1C2 TCN1 KLF2 TGFBR3 SLPI CDH19 POLR3E FKBP11 KRT6B LYST PRRC2C FNDC3B MYH11 DSG3 DNAJC2 CUX1 LY6D
ACKR1 PRP4K ADM ZC3H12A LGALS3BP NELL2 GPR87 NMB DES TXNL4B CDC42SE1 C1S LCK GOLGA8H GPM6B TAGLN RBM39 MKNK2 CLCA2 S100P CXCL6 HSPB8 SERPINB3 EIF5 TMEM45A
SPRR1A PRPF8 YBX3 JARID2 AKR1B10 ADAM23 DNAJB1 CTSA ORM1 RABEP2 MAGEA4 GSPT1 CD55 CEACAM6 INAVA LRRFIP1 PRKRIP1 DSC3 SERPINF1 ABLIM1 BEX1 VLDLR SLC6A14 KDM5A ADH1B
LYPD3 FGF2 BPTF CRISP3 S100A7 KRT14 MFSD1 TRIM29 POLG2 PI3 TNFAIP2 NCOR1 GAPDH KYNU SCGB2A2 CES1 BCHE CHGB TIMP4 GPRASP1 SRSF10 CCL20 CXCL1 NOP2 MMP9
MARK1 RSRC1 DHRS2 IKZF1 PAX5 MMP7 AKAP8 PIP NPIPA1 SYNM SLC35D1 TPST1 S100A8 SERPINB4 ATP1A2 GDPD5 GABRP TGFA IFFO1 KRT6A S100A9 TFF1 CTPS1 CEACAM5 SPRR1B
EGR1 CXCL8 FABP4 PSCA C3 PLAC8 BTG1 USP7 OPN3 GALNT14 ANXA1 BRD2 STAT6 AZU1 STX4 KANK1 FMO2 NKG7 CCL19
